Gene list: MGS796 Murine age16wk gastr high fat diet RIP140 ko v WT E-BAIR-13
Species: Mus musculus
Database: Enrichr library SysMyo Muscle Gene Sets
Study: E-BAIR-13
Set type: genes differentially expressed in disease samples or models against controls
Resource: http://sys-myo.rhcloud.com/

Down-regulated or lower (134):
- 2310040G07Rik (RIKEN cDNA 2310040G07 gene)
- Aamdc (adipogenesis associated Mth938 domain containing)
- Actn3 (actinin alpha 3)
- Aebp1 (AE binding protein 1)
- AI464131
- Ak6 (adenylate kinase 6)
- Amhr2 (anti-Mullerian hormone type 2 receptor)
- Ampd1 (adenosine monophosphate deaminase 1)
- Anapc5 (anaphase-promoting complex subunit 5)
- Ankrd37 (ankyrin repeat domain 37)
- Asb11 (ankyrin repeat and SOCS box-containing 11)
- Asb2 (ankyrin repeat and SOCS box-containing 2)
- Asb4 (ankyrin repeat and SOCS box-containing 4)
- Atmin (ATM interactor)
- Atp1b2 (ATPase, Na+/K+ transporting, beta 2 polypeptide)
- Atp8a1 (ATPase phospholipid transporting 8A1)
- BC023829
- C1qtnf12 (C1q and tumor necrosis factor related 12)
- C2cd2 (C2 calcium-dependent domain containing 2)
- Ca3 (carbonic anhydrase 3)
- Cadm1 (cell adhesion molecule 1)
- Calm3 (calmodulin 3)
- Camk2a (calcium/calmodulin-dependent protein kinase II alpha)
- Casr (calcium-sensing receptor)
- Cbfb (core binding factor beta)
- Ccdc181 (coiled-coil domain containing 181)
- Ccdc50 (coiled-coil domain containing 50)
- Ccndbp1 (cyclin D-type binding-protein 1)
- Celf2 (CUGBP, Elav-like family member 2)
- Ces1d (carboxylesterase 1D)
- Chac1 (ChaC, cation transport regulator 1)
- Chd2 (chromodomain helicase DNA binding protein 2)
- Cib2 (calcium and integrin binding family member 2)
- Clu (clusterin)
- Ctnnbip1 (catenin beta interacting protein 1)
- Ddi2 (DNA-damage inducible protein 2)
- Dicer1 (dicer 1, ribonuclease type III)
- Dipk1a (divergent protein kinase domain 1A)
- Dkk3 (dickkopf WNT signaling pathway inhibitor 3)
- Dnase1l1 (deoxyribonuclease 1-like 1)
- Drap1 (DR1 associated protein 1)
- Ebna1bp2 (EBNA1 binding protein 2)
- Eef1akmt1 (EEF1A alpha lysine methyltransferase 1)
- Egf (epidermal growth factor)
- Enox2 (ecto-NOX disulfide-thiol exchanger 2)
- Entrep3 (endosomal transmembrane epsin interactor 3)
- Exoc7 (exocyst complex component 7)
- Fam78a (family with sequence similarity 78, member A)
- Fzd7 (frizzled class receptor 7)
- Golm1 (golgi membrane protein 1)
- Gpd2 (glycerol phosphate dehydrogenase 2, mitochondrial)
- Gpr155 (G protein-coupled receptor 155)
- Gpr180 (G protein-coupled receptor 180)
- Gpt2 (glutamic pyruvate transaminase (alanine aminotransferase) 2)
- Hexim1 (hexamethylene bis-acetamide inducible 1)
- Hsd17b7 (hydroxysteroid (17-beta) dehydrogenase 7)
- Htra1 (HtrA serine peptidase 1)
- Ifngr2 (interferon gamma receptor 2)
- Il12a (interleukin 12a)
- Jph2 (junctophilin 2)
- Kazald1 (Kazal-type serine peptidase inhibitor domain 1)
- Kcnab1 (potassium voltage-gated channel, shaker-related subfamily, beta member 1)
- Kcnb1 (potassium voltage gated channel, Shab-related subfamily, member 1)
- Krabd3 (KRAB domain containing 3)
- Lgalsl (galectin like)
- Lsp1 (lymphocyte specific 1)
- Maf (MAF bZIP transcription factor)
- Mbd2 (methyl-CpG binding domain protein 2)
- Mrln (myoregulin)
- Msrb3 (methionine sulfoxide reductase B3)
- Mss51 (MSS51 mitochondrial translational activator)
- Mylip (myosin regulatory light chain interacting protein)
- Mylk2 (myosin, light polypeptide kinase 2, skeletal muscle)
- Narf (nuclear prelamin A recognition factor)
- Nomo1 (nodal modulator 1)
- Nos1 (nitric oxide synthase 1, neuronal)
- Nr3c1 (nuclear receptor subfamily 3, group C, member 1)
- P4ha1 (procollagen-proline, 2-oxoglutarate 4-dioxygenase (proline 4-hydroxylase), alpha 1 polypeptide)
- Pdzrn3 (PDZ domain containing RING finger 3)
- Pfkfb3 (6-phosphofructo-2-kinase/fructose-2,6-biphosphatase 3)
- Pgm2l1 (phosphoglucomutase 2-like 1)
- Phc1 (polyhomeotic 1)
- Phf20l1 (PHD finger protein 20-like 1)
- Pkp2 (plakophilin 2)
- Pla2g5 (phospholipase A2, group V)
- Plaat1 (phospholipase A and acyltransferase 1)
- Plcd4 (phospholipase C, delta 4)
- Plpp7 (phospholipid phosphatase 7 (inactive))
- Pole4 (polymerase (DNA-directed), epsilon 4 (p12 subunit))
- Polr1has (RNA polymerase I subunit H, antisense)
- Prkag3 (protein kinase, AMP-activated, gamma 3 non-catalytic subunit)
- Prkar2a (protein kinase, cAMP dependent regulatory, type II alpha)
- Prxl2b (peroxiredoxin like 2B)
- Rdm1 (RAD52 motif 1)
- Reep1 (receptor accessory protein 1)
- Rhpn2 (rhophilin, Rho GTPase binding protein 2)
- Rilpl1 (Rab interacting lysosomal protein-like 1)
- Rnf34 (ring finger protein 34)
- RP23-370A2.7
- Rtn2 (reticulon 2 (Z-band associated protein))
- Rxrg (retinoid X receptor gamma)
- Sav1 (salvador family WW domain containing 1)
- Scn4a (sodium channel, voltage-gated, type IV, alpha)
- Slc2a3 (solute carrier family 2 (facilitated glucose transporter), member 3)
- Slc37a4 (solute carrier family 37 (glucose-6-phosphate transporter), member 4)
- Slc38a4 (solute carrier family 38, member 4)
- Slc44a2 (solute carrier family 44, member 2)
- Smarcd3 (SWI/SNF related BAF chromatin remodeling complex subunit D3)
- Smoc2 (SPARC related modular calcium binding 2)
- Sms (spermine synthase)
- Smyd2 (SET and MYND domain containing 2)
- Sox6 (SRY (sex determining region Y)-box 6)
- Sox6os (SRY (sex determining region Y)-box 6, opposite strand)
- Spast (spastin)
- St3gal6 (ST3 beta-galactoside alpha-2,3-sialyltransferase 6)
- St8sia5 (ST8 alpha-N-acetyl-neuraminide alpha-2,8-sialyltransferase 5)
- Stk26 (serine/threonine kinase 26)
- Synm (synemin, intermediate filament protein)
- Sypl1 (synaptophysin like 1)
- Tab2 (TGF-beta activated kinase 1/MAP3K7 binding protein 2)
- Tbc1d16 (TBC1 domain family, member 16)
- Me1 (malic enzyme 1, NADP(+)-dependent, cytosolic)
- Tdrp (testis development related protein)
- Tmem140 (transmembrane protein 140)
- Tmem63a (transmembrane protein 63a)
- Tpbgl (trophoblast glycoprotein-like)
- Tspan8 (tetraspanin 8)
- Wbp1l (WW domain binding protein 1 like)
- Wdsub1 (WD repeat, SAM and U-box domain containing 1)
- Wfdc1 (WAP four-disulfide core domain 1)
- Xpr1 (xenotropic and polytropic retrovirus receptor 1)
- Xtbd1 (XRN2 binding domain containing 1)
- Zfp106 (zinc finger protein 106)
- Zfp503 (zinc finger protein 503)
